Ligustilide
Homo sapiens, Enrichr library LINCS L1000 Chem Pert Consensus Sigs

Set type: genes differentially expressed after treatment with a drug or compound
Resource: https://maayanlab.cloud/sigcom-lincs/#/Download

Up-regulated or higher (249):
FRZB, PEX11A, GNAS, ANGPT2, ABHD6, FTH1, PDGFD, MPPED2, PLPP1, MYBPC1, AZGP1, FASN, SF3B4, IGF1, PPP1R1A, SYNM, MSX1, DIO2, AKAP8, MLLT11, HOXB6, SORD, C1QTNF3, FNBP1, OGN,
GABRE, AKR1C3, GADD45A, PLA2G2A, TNFRSF1A, FABP4, ADAMTS5, RALBP1, CCNE1, COL3A1, PSCA, MCM5, SH3BGRL3, ATP1A2, SGCB, GFPT2, ANXA10, MDK, NRN1, FAM110B, SLCO4A1, LY6E, GSTP1, CDH5, OLFM1,
COPS7A, PIR, UXS1, DDX3Y, CD36, KLF11, PLOD2, NSDHL, TMEM165, HOXC10, NTRK2, PDE4B, FOXF1, ABCG2, TGFB3, ZNF423, EPB41L3, FADS2, ACACA, ADIPOQ, SRC, MSLN, CCL8, SLC33A1, KCNAB1,
CYP26B1, PIK3C2B, STK10, GYG2, PTGER3, S100P, GJA1, MMP2, UBE2S, STK25, ASS1, PLAAT3, EEF1D, RPS4Y1, PTGIS, CRYAB, RTN2, MTHFD1, TBXA2R, SASH1, AKR1C1, C2CD2, APOD, FZD10, MEOX1,
TXLNA, TFAP2C, ASPH, ADCY2, SCUBE2, RAB13, BCAP31, CD99, AKR1C2, PCOLCE2, KDM5D, FLNC, TIMP4, EGLN3, GNG11, UCP2, ABCB6, FLT1, SORBS1, CYTL1, FBLN2, TSPAN7, HBB, SPP1, TOB1,
MME, IMPA2, DCN, BAD, PRKDC, RNASE1, TYMS, SLIT2, AKAP12, POSTN, DOK5, MBOAT7, CALML5, ABCG1, FSD1, MPHOSPH9, TNFAIP6, GNA15, GRB10, DDX39A, CPT1A, ITIH5, HOXB2, SPOCK1, ITM2A,
ADIRF, PDZD2, SH3BGRL, CRABP1, CRABP2, COL21A1, PTN, EFHD2, PLAT, SLC25A1, STIP1, IL20RA, LMO2, PLCXD1, CAPN6, CA12, RGS16, SLC20A1, TIMM9, EFS, CXCL14, NEFH, MPZL1, PENK, ECH1,
PAMR1, GNAI1, SLC7A8, CD34, PPIF, SPG7, SPTAN1, EMC3, PPP1R13B, SNRPA, RGS2, ACSF2, PDGFRL, FBLN1, TNNT1, LPCAT1, SMTN, PLIN1, HMGA1, CD200, TECR, ABCA8, MAP3K8, LPL, ACTC1,
HES1, PUF60, VGLL4, HOXB7, USP14, MPZL2, ASPA, CFD, COL5A1, PPARG, CYP4B1, S100A4, ISLR, STEAP1, PCP4, SLC16A5, GPX2, TNFRSF10B, CD163, FXYD5, SCAF4, PKIA, CBR3, CHN1, SRGN,
DES, MAGEA6, ITPKB, CHERP, PLXND1, VPS72, NUP62, TBX3, POLG2, MAGEA3, SNCG, HSPB8, CCNF, PTP4A2, SCRIB, NXT2, EVA1B, TAC1, HMOX1, HSPA1A, CHST2, RFC2, G0S2, EIF1AY

Down-regulated or lower (247):
DHRS2, S100A7, RAB11FIP1, LCN2, NR1H2, SPINK2, DHRS7, TUBB6, FGFR3, ETV1, NUSAP1, FYB1, SLC39A8, SERPINA5, TAGLN, HLA-B, SPRR1B, COCH, ATP2B2, HPRT1, LMCD1, CCN1, TLK2, JAG1, F3,
ASNS, ITK, CORO1A, PRSS3, NTS, APOA2, BAZ2B, FGGY, VAMP8, KRT5, EPHA4, SPRR1A, SCEL, KLF7, PSMB9, CTNND1, HLA-F, KRT6B, MAOA, ALDH1A3, TUBA1A, OLFM4, BCL2, STK39, CASP1,
AHSG, FCN1, KRT6A, SLC37A4, CLDN10, HMGA2, RAD51C, COG5, OSBPL9, CLDN1, SNX7, CST3, TSPAN13, CAV1, SLC12A2, APOH, RALA, ANXA11, MMP7, DSTN, LTA4H, GZMK, ADAMTS1, MGP, TBC1D9B,
THBS1, VTN, TACSTD2, LTF, EIF2AK3, SSBP2, HOMER2, CFAP298, AASDHPPT, SMURF2, METRN, ST3GAL5, KCTD12, RPS26, AXL, RAB38, ASGR2, GNAQ, CADM1, AUTS2, PRKCQ, LAMP3, MYH10, TARBP1, TPM4,
PPP2CB, IL1R1, BACH1, PDCD4, TBC1D9, RRAGD, KRT13, APOA1, PLCB4, GATA3, MICAL2, SPRR3, HERPUD1, FZD1, CXADR, DEFB1, TREM1, DHCR24, CRISP3, SERPING1, DPP8, PPBP, ACTA2, CD1C, GCNT1,
IL2RG, PRKACB, RHOB, KLHL24, CTBP2, SCG5, KDM3A, MYLK, BIRC3, CR2, TMEM243, LGALS2, AREG, ALB, STAT1, MAMLD1, CEBPD, DDX42, CAMK2N1, ANXA3, IGLL1, ENAH, LEF1, SNX10, ADGRE5,
TTC19, EVL, TNFRSF17, CSTA, KLF9, TNFSF10, COL9A2, TNFRSF12A, COG7, CD48, INHBA, FST, DYRK4, CDH1, SMYD2, PRUNE2, TKTL1, CTSZ, APOB, RNF167, ABAT, MYO5A, CLDN7, TXNIP, TRIB2,
SMCO4, RXYLT1, IRF6, SEL1L3, TRIB3, EPCAM, BTN3A2, ALCAM, REG3A, ELOB, RBP1, DDAH1, SERPINB2, ANK3, RASGRP1, BBX, SNCA, IL7R, SATB2, JCHAIN, DUSP11, MAPKAPK5, MAL, SLC19A2, RNF128,
FAIM, SYT1, MGAM, CD40, CD2, KLHL9, TNC, BEX3, STK38L, CLU, STATH, HLA-DOB, KRCC1, ADGRG6, HLA-C, SVIL, PSIP1, TLR1, FAM171A1, CCN5, NCF2, DEPP1, DNAJC12, ZNF395, CPB1,
TYRP1, SLPI, PTPRK, IFT57, CLTB, DMXL2, SAMD9, CDC25B, CTSH, BAX, DNAJC6, MT2A, TSC22D1, GFOD1, ERBB4, HACD3, RND3, AIM2, CEACAM6, CRP, MYO1B, MSL1
